Organism: Homo sapiens
Source: Harmonizome dataset LINCS L1000 CMAP Signatures of Differentially Expressed Genes for Small Molecules
Set type: small molecule perturbation
Association: gene-small molecule associations by differential expression of gene following small molecule perturbation
Measurement: gene expression by L1000 assay

Increased expression (57):
FADS1, XBP1, CHI3L1, MET, FABP4, GPX2, CLC, CCDC92, NNMT, THBS2, FAM13A, TPD52L1, PPP1R3C, CD36, DYRK3, CEMIP2, GLRX, CCNA1, G0S2, COL8A2, ADGRE5, FBP1, RCAN1, SLCO4A1, ALCAM,
TCN1, TNFAIP6, IGFBP3, RPS11, CD55, SOX9, PLCB4, CSRP1, RGS2, TCTA, RPS4Y1, HERPUD1, 1060P11.3, SYNM, CEMIP, LGALS1, KCNK1, HYOU1, ANXA4, EEF1A2, CHIC2, RHOB, RAB29, AOPEP, TP53I3,
SERPINB9, MARCKSL1, SEL1L3, KLF2, IL1B, CIRBP, BTG1

Decreased expression (14):
- CCND1 (cyclin D1)
- CNPY3 (canopy FGF signaling regulator 3)
- COL4A5 (collagen type IV alpha 5 chain)
- CXCL13 (C-X-C motif chemokine ligand 13)
- EGFR (epidermal growth factor receptor)
- HMGA2 (high mobility group AT-hook 2)
- IGFBP7 (insulin like growth factor binding protein 7)
- MAGEA6 (MAGE family member A6)
- MT1E (metallothionein 1E)
- MT1X (metallothionein 1X)
- PLTP (phospholipid transfer protein)
- SFRP1 (secreted frizzled related protein 1)
- SLC26A3 (solute carrier family 26 member 3)
- XIST (X inactive specific transcript)

Gene set: BRD-K89451433_-666_A375_6.0_h_10.0_um
